Organism: Homo sapiens
Source: Harmonizome dataset NIBR DRUG-seq U2OS MoA Box Gene Expression Profiles
Set type: drug perturbation
Association: gene-drug perturbation associations by differential expression of gene following drug perturbation
Measurement: gene expression by RNA-seq

Increased expression (17):
- CRYAB (crystallin alpha B)
- MYL2 (myosin light chain 2)
- TNNI3 (troponin I3, cardiac type)
- POLR2L (RNA polymerase II, I and III subunit L)
- RPL37 (ribosomal protein L37)
- RPL18A (ribosomal protein L18a)
- GUK1 (guanylate kinase 1)
- HDAC5 (histone deacetylase 5)
- UBA52 (ubiquitin A-52 residue ribosomal protein fusion product 1)
- TNNT1 (troponin T1, slow skeletal type)
- FAU (FAU ubiquitin like and ribosomal protein S30 fusion)
- C19orf33 (chromosome 19 open reading frame 33)
- RPL23 (ribosomal protein L23)
- C1orf198 (chromosome 1 open reading frame 198)
- RPL28 (ribosomal protein L28)
- RPL15 (ribosomal protein L15)
- C5orf46 (chromosome 5 open reading frame 46)

Decreased expression (3):
- DNAJC5 (DnaJ heat shock protein family (Hsp40) member C5)
- CHAC1 (ChaC glutathione specific gamma-glutamylcyclotransferase 1)
- RFT1 (RFT1 glycolipid translocator homolog)

Gene list: BE-57-VZ17_1uM
Dose=1uM (Novartis)
